# EGFR DRUGINHIBITION RAT GSE27638 SAMPLE 1909

Organism: Rattus norvegicus
Source: KEA3, kinase perturbations GEO library
Content: genes that change after a single kinase is perturbed (GEO study)

Genes (251):
Abhd14b, Acaa1a, Acadl, Actr10, Actr2, Adtrp, Afp, Agr2, Agt, Ahcy, Akr1a1, Akr1b1, Aldh1a1, Ap1m1, Ap2s1, Apoa2, Apoc1, Apoe, Apoh, Apom, Aqp8, Arg1, Ass1, Atox1, Atp1a1,
Atp1b1, Atp5f1b, Atp5f1c, Atp5mc1, Atp5mg, Atp5po, Atp6v0c, Atp6v1g1, Bhmt, Bnip3, Btg1, Btg2, Calr, Ccni, Cct4, Cd164, Cd24, Cdc42, Cdh17, Ces1c, Cfb, Cfi, Cfl1, Chmp2a, Cldn3,
Cnih1, Cops6, Coq10b, Cox4i1, Cox5b, Cox6a1, Cpt2, Cyb5a, Cyba, Cycs, Cyp2b15, Cyp2c12, Cyp2d2, Cyp2e1, Cyp8b1, Dbi, Dcaf13, Decr1, Defb1, Dhcr24, Dlk1, Dnase1l3, Dpp7, Dusp1, Dusp6,
Ebp, Ech1, Eci1, Eif3h, Entpd5, Epcam, Ephx1, F11r, F5, Fbp1, Fgb, Fst, Fth1, Ftl1, Fuca1, G6pc1, Galk1, Gchfr, Gdi2, Ghitm, Gjb2, Got1, Gpc3, Gpt, Gpx2,
Gpx4, Gsta5, Gstk1, Gstm1, Hcfc1r1, Hdlbp, Hjv, Hmgcs1, Hmgcs2, Hpd, Hsd17b11, Hspa5, Hspa9, Iah1, Ifi27, Igf2, Igfbp1, Igfbp2, Il1b, Il1r2, Irf6, Iscu, Itih3, Klf5, Klf9,
Kng1, Krt19, Krt20, Krt8, Lamp1, Lamtor2, Lcat, Lcn2, Lgals2, Lgals4, Rn18s, Lsm12, Ly6e, Lypd8, Map1lc3b, Map2k2, Mfge8, Mgst1, Mif, Morf4l2, Mrps18a, Mrto4, Ms4a8, Mt1a, Mtdh,
Mtmr7, Myo6, Ncald, Ndufa10l1, Ndufa6, Ndufb9, Ndufv2, Nfil3, Ninj1, Nme1, Nnmt, Nr2f6, Nudt4, Oaz1, Onecut1, Orm1, Ostc, P4hb, Pah, Park7, Pck1, Phyh, Pigx, Pla2g12a, Ppia,
Ppp2ca, Prdx1, Prdx2, Prkar1a, Psma6, Psmb1, Psmb2, Psmb5, Psmc1, Psmd12, Psme1, Rab30, Reg3b, Reg3g, Rnf125, Rpl10a, Rpl14, Rpl18, Rpl21, Rpl22, Rpl23a, Rpl24, Rpl29, Rpl3, Rpl32,
Rpl41, Rpl7a, Rpl8, Rpl9, Rplp0, Rps10, Rps14, Rps18, Rps27, Rps3a, Rpsa, RT1-DMb, S100a8, S100g, Scand1, Sds, Sephs2, Serpina1, Serpina6, Serpinb1a, Serpinc1, Slc25a15, Slc25a25, Slc25a4, Slc38a2,
Slc38a4, Slc39a4, Ssr2, Sult1a1, Sv2b, Tat, Tent5a, Tex264, Tmem50a, Tpi1, Ttr, Tuba1b, Tubb2a, Tubb4b, Txnip, Uba52, Ubb, Ucp2, Ufc1, Ugt2b1, Uqcrb, Uqcrfs1, Uqcrh, Vdac2, Vtn,
Yeats4
